Organism: Homo sapiens
Source: Harmonizome dataset Tahoe Therapeutics Tahoe 100M Perturbation Atlas
Set type: drug perturbation
Association: gene-drug perturbation associations by differential expression of gene following drug perturbation
Measurement: gene expression by RNA-seq

Increased expression (100):
STAT1, CTNNA3, ERBB4, VCL, CTNNA2, COL5A2, CADM2, ZNF608, CDH18, HSP90AA1, RIGI, TENM3, IFI6, CENPF, PNPT1, MKI67, APBB2, EEF1A1, SEMA3D, HSPA8, NALF1, HSP90AB1, ADGRG6, HNRNPA2B1, EIF2AK2,
RAD51B, NFIA, ZNF644, CELF2, VMP1, IMMP2L, JMJD1C, TOX, SMAD2, SLIT2, PDE4D, CSE1L, PRRC2B, DDX5, NF1, ARID1B, USP9X, LRBA, H1-0, NFIB, ENO1, GNB1, ACTG1, RPL4, CDK12,
CAPRIN1, IGF2BP1, RPS24, HELZ2, NR2F1, EEF2, FHIT, RRM2, EWSR1, PRRC2A, CENPE, SHROOM3, TAS2R14, PLEKHB2, KDM6A, NCOR1, ATP11A, MED13, HUWE1, SMAD6, TLK1, TNPO3, WWOX, RBBP6, POTEF,
FAT1, DDX3X, CARD18, LARP4B, ZNFX1, STAU1, DNAH14, MLLT10, NRG1, HNRNPK, AOPEP, MTAP, PHACTR4, SYNCRIP, TBL1XR1, NASP, SFPQ, SNRNP200, TRIP12, EIF4G3, HMGB2, PUM2, HNRNPUL2, LOC112694756, FLNA

Decreased expression (100):
- HSP90B1 (heat shock protein 90 beta family member 1)
- SCD (stearoyl-CoA desaturase)
- ERO1A (endoplasmic reticulum oxidoreductase 1 alpha)
- RBPJ (recombination signal binding protein for immunoglobulin kappa J region)
- PTMA (prothymosin alpha)
- PABPC1 (poly(A) binding protein cytoplasmic 1)
- SLF1 (SMC5/6 complex localization factor 1)
- TMSB10 (thymosin beta 10)
- SLC2A3 (solute carrier family 2 member 3)
- GBE1 (1,4-alpha-glucan branching enzyme 1)
- RBM25 (RNA binding motif protein 25)
- FTL (ferritin light chain)
- HSPA5 (heat shock protein family A (Hsp70) member 5)
- RPS8 (ribosomal protein S8)
- GAPDH (glyceraldehyde-3-phosphate dehydrogenase)
- P4HA1 (prolyl 4-hydroxylase subunit alpha 1)
- CANX (calnexin)
- RPS19 (ribosomal protein S19)
- WSB1 (WD repeat and SOCS box containing 1)
- ZFP36L1 (ZFP36 like 1 zinc finger CCCH-type)
- RPS6 (ribosomal protein S6)
- FTH1 (ferritin heavy chain 1)
- NDRG1 (N-myc downstream regulated 1)
- MT2A (metallothionein 2A)
- RPS3 (ribosomal protein S3)
- RPL12 (ribosomal protein L12)
- P4HB (prolyl 4-hydroxylase subunit beta)
- TAF1D (TATA-box binding protein associated factor, RNA polymerase I subunit D)
- SEC31A (SEC31 homolog A, COPII component)
- NGLY1 (N-glycanase 1)
- MXI1 (MAX interactor 1, dimerization protein)
- WDR45B (WD repeat domain 45B)
- ZCCHC7 (zinc finger CCHC-type containing 7)
- RNF145 (ring finger protein 145)
- EFNA5 (ephrin A5)
- ESYT2 (extended synaptotagmin 2)
- LIMS1 (LIM zinc finger domain containing 1)
- TOMM20 (translocase of outer mitochondrial membrane 20)
- PCBP2 (poly(rC) binding protein 2)
- NEBL (nebulette)
- RPL23 (ribosomal protein L23)
- VIM (vimentin)
- TANC2 (tetratricopeptide repeat, ankyrin repeat and coiled-coil containing 2)
- UBR5 (ubiquitin protein ligase E3 component n-recognin 5)
- RPL31 (ribosomal protein L31)
- PDIA6 (protein disulfide isomerase family A member 6)
- RPLP1 (ribosomal protein lateral stalk subunit P1)
- PRRC2C (proline rich coiled-coil 2C)
- RPL5 (ribosomal protein L5)
- GOLGA4 (golgin A4)
- FN1 (fibronectin 1)
- EGLN1 (egl-9 family hypoxia inducible factor 1)
- SERPINE1 (serpin family E member 1)
- HILPDA (hypoxia inducible lipid droplet associated)
- TTC3 (tetratricopeptide repeat domain 3)
- RPS27 (ribosomal protein S27)
- EIF5B (eukaryotic translation initiation factor 5B)
- RPL13A (ribosomal protein L13a)
- SMARCC1 (SWI/SNF related BAF chromatin remodeling complex subunit C1)
- GPRC5A (G protein-coupled receptor class C group 5 member A)
- AKAP9 (A-kinase anchoring protein 9)
- GARS1 (glycyl-tRNA synthetase 1)
- RPL34 (ribosomal protein L34)
- RPL36 (ribosomal protein L36)
- FNBP1L (formin binding protein 1 like)
- NACA (nascent polypeptide associated complex subunit alpha)
- SUN1 (Sad1 and UNC84 domain containing 1)
- IGFBP3 (insulin like growth factor binding protein 3)
- PFKFB4 (6-phosphofructo-2-kinase/fructose-2,6-biphosphatase 4)
- MGAT5 (alpha-1,6-mannosylglycoprotein 6-beta-N-acetylglucosaminyltransferase)
- ATP1B3 (ATPase Na+/K+ transporting subunit beta 3)
- S100A6 (S100 calcium binding protein A6)
- N4BP2L2 (NEDD4 binding protein 2 like 2)
- INSIG2 (insulin induced gene 2)
- PHIP (PHIP subunit of CUL4-Ring ligase complex)
- FAM162A (family with sequence similarity 162 member A)
- SOX2 (SRY-box transcription factor 2)
- DLG1 (discs large MAGUK scaffold protein 1)
- REV3L (REV3 like, DNA directed polymerase zeta catalytic subunit)
- RPL17-C18orf32 (RPL17-C18orf32 readthrough)
- USP37 (ubiquitin specific peptidase 37)
- PNISR (PNN interacting serine and arginine rich protein)
- RPL18 (ribosomal protein L18)
- FOXO3 (forkhead box O3)
- HLA-B (major histocompatibility complex, class I, B)
- SOX4 (SRY-box transcription factor 4)
- SEC24D (SEC24 homolog D, COPII component)
- PDIA3 (protein disulfide isomerase family A member 3)
- SRRM2 (serine/arginine repetitive matrix 2)
- DDIT4 (DNA damage inducible transcript 4)
- KDM6B (lysine demethylase 6B)
- RAB6A (RAB6A, member RAS oncogene family)
- PRPF40A (pre-mRNA processing factor 40A)
- ZC3H13 (zinc finger CCCH-type containing 13)
- BCLAF1 (BCL2 associated transcription factor 1)
- LUC7L3 (LUC7 like 3 pre-mRNA splicing factor)
- KMT2E (lysine methyltransferase 2E (inactive))
- PIAS2 (protein inhibitor of activated STAT 2)
- RPL28 (ribosomal protein L28)
- RPL37A (ribosomal protein L37a)

Set: Bisoprolol (hemifumarate)_C-33 A
Bisoprolol (hemifumarate) perturbation in C-33 A cell line (Tahoe Therapeutics)
